Organism: Homo sapiens
Source: Harmonizome dataset LINCS L1000 CMAP Signatures of Differentially Expressed Genes for Small Molecules
Set type: small molecule perturbation
Association: gene-small molecule associations by differential expression of gene following small molecule perturbation
Measurement: gene expression by L1000 assay

Increased expression (121):
YPEL5, TCF4, SCGB2A1, C6orf62, GLUL, ZFP36, INPP1, MATN2, SEC14L2, POLD4, TPP1, SEC22B, CLIC5, FBN2, MICAL2, HSPA2, SHANK2, KLK2, WSB2, OLFML2A, GFPT1, SOCS2, MT1M, MSMB, DNAJC10,
CREB3L1, FHL1, TNFSF10, GNMT, CYB5R2, OAS1, EIF2AK3, SLC2A3, PDZD2, ACOT9, ISG20, GAB2, CD47, CFB, IRS2, SERPINA5, ARMCX3, CD99, ELAPOR1, TIPARP, AZGP1, TCEAL9, LIMK2, ABAT, RHOBTB3,
ASRGL1, RAB6A, NUCB2, RAB9A, SLC2A5, RGCC, MSX2, GLRX, SAT1, BASP1, EDN3, ALDH1A3, MFAP5, LGMN, CYP1B1, SCGB1D2, LEPROT, 1060P11.3, TNS3, PACSIN3, MME, IDH1, CDKN1A, ZIC1, SERPINA1,
ORMDL2, MEIS2, SLC2A10, CD9, SERINC5, TJP1, RAP1GAP, XBP1, PLSCR3, COL4A5, SPDEF, GREB1, PLCB1, GPER1, DDIT4, F3, MXRA7, SOX17, ACSL3, CD163, HOMER2, SERPINA3, WIPI1, SLC35E3, TP53I3,
CYB5R1, ANPEP, IFITM1, FKBP1B, RUNX1, TNFRSF1A, ADM, PCDH7, ENTREP1, CADM1, ABCG2, C14orf132, IL1R1, SLC26A2, IRS1, NUPR1, CKAP4, SST, SYNE3, TFAP2A, CARD10

Decreased expression (189):
ADGRE5 AKAP7 AKR1B10 ANP32B ANP32E ARL6IP1 BARD1 BCHE BDH1 BIRC5 BOP1 BRCA1 BUB1 BUB3 C1QBP CA12 CACYBP CCDC85B CCL19 CCNA2 CCNB2 CCNF CDC25A CDC25B CDC7
CDCA4 CDCA8 CDK1 CDT1 CEACAM5 CENPA CENPF CENPU CHEK2 CKAP2 CKS2 CLU CSE1L CXCL13 CXCL14 CXCL9 CYCS CYFIP2 DDC DDX10 DHFR DLGAP5 DNAJA3 DTL EIF4A3
ELF3 ENC1 ESPL1 EXO1 EZH2 F12 FABP5 FANCG FANCI FAS FBL GAS1 GINS2 GNG12 GPI GTSE1 GUSBP11 HEATR1 HELLS HES1 HJURP HLA-DQB1 HMGB2 HMMR HNRNPD
HNRNPDL HOPX HOXC6 HPRT1 HSPD1 HSPH1 IGFBP3 IGFBP7 IGHM IGL IL33 IMPA2 IMPDH2 ITGB3BP JPT1 KIF15 KIF20A KIF2C LAMP5 LDHB LGALS4 LIG1 LMNB1 LMO3 LSM4
MAK16 MARCKS MCM2 MCM4 MCM5 MELK MET MKI67 MRPL12 MRPS2 MRPS30 MTA1 MTHFD1 MYC NCAPG2 NCAPH NDC1 NETO2 NHP2 NIT2 NME1 NOLC1 NPM1 NPY1R NSMF
NUP210 NUSAP1 OXCT1 PAICS PARP2 PBK PCNA PCYOX1L PHGDH PLK1 PNP POLR1E POU2AF1 PPAT PPIH PRC1 PRDX2 PRIM1 PRPS2 PRR7 PSAT1 PSIP1 PTTG1 RANBP1 RFC3
RGS2 RNASEH2A RPA3 RRM2 RRP1B RUFY3 RUVBL2 SEH1L SEPTIN11 SERPINB5 SF3A3 SIGMAR1 SLIRP SPARC SRSF7 ST7 SUV39H1 TACC3 TARBP1 TFAM TFPI TGFBR2 TMEM109 TMEM131L TMEM45A
TMEM97 TOMM70 TOP2A TP53 TPX2 TRIB1 TRIP13 TSPAN8 TTK TUBB UBE2C UBE2S URI1 VCAM1

Gene list: BRD-A50928468_NORGESTREL_VCAP_24.0_h_10.0_um
